# RGPD5

Organism: Homo sapiens
Source: Harmonizome dataset CM4AI KOLF21J CRISPRi Gene Perturbation Atlas
Set type: gene perturbation
Association: gene-gene perturbation associations by differential expression of gene A following perturbation of gene B
Measurement: gene expression by RNA-seq

RANBP2 like and GRIP domain containing 5 (NCBI Entrez Gene Database, 84220)

Increased expression (198):
RBP4, DIRAS2, SSTR5, NEU4, PDE7B, KCNJ9, MTTP, PGBDF, SLC35G5, PCDHB7, TSGA13, TNFRSF6B, UCN, MYO7B, PDE6C, SOX1, STKLD1, TSSK4, TNFSF13, ADAD2, SPINT3, PMCH, OIT3, MYL4, MYL3,
CHRNB3, BMP5, IL2RA, SPINK14, WNT8B, PNOC, LRRIQ4, KIF2B, OCSTAMP, CLEC5A, MROH6, KCNE1, C12orf71, NTRK1, MS4A6E, P2RY6, TMPRSS4, TMPRSS6, LMNTD1, CEACAM8, TCERG1L, ACER1, PROP1, RAG2, GUCY1A1,
CCDC187, MPIG6B, CIMIP3, WASL-DT, LITAFD, TEX53, ZC3H11C, DRC5, ADRB1, GATA4, LGSN, CPED1, OAS3, POMC, TEX101, TNFRSF19, VSX2, DSG1, IL31RA, LOC124900192, ANXA10, CYP3A4, GDF10, SH3TC1, C6,
IL1R2, GDF9, NPIPB8, LOC128125816, CD22, BPIFB1, F2RL3, KCNA5, ITGB7, PKDREJ, CHIT1, CASQ1, LAMB4, NPBWR1, KCNK3, CCL27, CNR2, MAB21L3, FAIM2, MRLN, CYP1A1, TPPP2, CYSLTR1, PRSS1, TCP11X2,
EFCAB3, PDCD1LG2, RAD51AP2, SULT2A1, RBBP8NL, CST4, GFY, SAMD7, BAHCC1, OR10G4, PLA2G5, GREM1, SUN3, LYL1, CNTF, ASCL2, ASCL1, C5orf46, GOLGA8T, PASD1, CRTAM, GH1, MAGEA9B, LMX1A, KRT17,
TCF21, CD177, IER5L, CLEC18B, ALOX5AP, SERPINA2, C5AR2, SLITRK6, POTEI, ACSS1, PCDHGB7, MMD2, WDR27, TMEM151B, NME2, VDAC1, PEX1, CLEC16A, R3HDM1, SGO1, MRPL32, IFTAP, TENT4A, PRKACB, ORC1,
LRRC2, MMP14, CA5A, VSTM1, TMEM179, LGALS7B, MYH15, ABI3, SLC5A2, ZSWIM1, F8, CCDC141, PSPC1, GMCL1, TXNRD3, FAHD2B, MAGI2, PHF3, MRPS17, ZNF620, EIF2B2, GON4L, SSH3, ABTB1, MED27,
PSMD13, TMEM255B, DPEP3, MSS51, ABCA1, ARHGAP5, TES, MEF2C, MROH9, IL40, GRHPR, CCDC125, SLC2A8, APOO, MSI2, PDLIM1, METRNL, PRR5, CHAC1, PCTP, MSH6, RNLS, IGFBP4

Decreased expression (101):
FIBCD1, SYT5, CARD14, KIF3C, ZNF460, SP6, SPOCK2, UPK3B, PTGDS, ACTL10, RNF227, FRS3, RORC, FRMPD2, TRIM17, GPAT2, SLC37A2, GLRA3, TPRX1, LILRB3, NRSN1, LRRC55, SH2D6, UGT1A8, PCDHB13,
ERVFRD-1, CCR6, MZB1, DERPC, CXCL13, PRDM6, FBXO40, ENTPD3, MAMLD1, CCR3, TREH, HPD, FIBIN, C6orf118, NPFF, MRTO4, REC114, RABIF, HELB, LYPD6, MAPKAPK3, RPS19, GM2A, ERCC4, FAM162B,
NEFH, APOC1, RAI1, APCDD1, RIMS1, USP19, CYGB, MCF2, PLOD3, RFXANK, LRWD1, ITPRIPL1, RCE1, RAB18, BICDL1, TIPE1, ADGRE5, MRM3, SRPX, EMC1, SCT, CRYGS, INHA, SPNS2, TSNAXIP1,
ACAA1, ELAVL3, POU3F4, MAPK14, CACNA1H, EIF1AD, URB1, NUP210L, UCMA, HDAC11, ERBB2, TRPM3, RNASEH2A, SETD9, ANKRD45, REPS2, GATM, MOXD1, ETFB, RLF, LPIN3, NTS, AP3S1, TUBB6, MED26,
ARHGAP8
